Screen: Increased resistance to virus in BV-2, Virus: Reovirus (strain T3SA-) 100.0 MOI
Species: Mus musculus
Database: BioGRID ORCS
Description: Hit genes represent host factors required for reovirus-induced cell killing
Cells: BV-2 (Microglial Cell Line)
Setup: Virus Exposure, 9 Days, Virus: Reovirus (strain T3SA-) 100.0 MOI
Phenotype: response to virus
Library: Asagio (mouse) (CRISPRn, knockout, Cas9)
Format: Pool, positive selection
Genes scored: 6736
Analysis: STARS
Hit criterion: Score.3 (FDR) < 0.25
Study: Urbanek K (2020), PMID 33087464

Hits (52):
- Atxn2l (ataxin 2-like): STARS Score 10.7
- Slc29a3 (solute carrier family 29 (nucleoside transporters), member 3): STARS Score 10.5
- Rabgap1 (RAB GTPase activating protein 1): STARS Score 10.4
- Hps6 (HPS6, biogenesis of lysosomal organelles complex 2 subunit 3): STARS Score 10.3
- Hps5 (HPS5, biogenesis of lysosomal organelles complex 2 subunit 2): STARS Score 10.1
- Hps3 (HPS3, biogenesis of lysosomal organelles complex 2 subunit 1): STARS Score 9.63
- Bloc1s3 (biogenesis of lysosomal organelles complex-1, subunit 3): STARS Score 9.48
- Lyst (lysosomal trafficking regulator): STARS Score 9.06
- Hps4 (HPS4, biogenesis of lysosomal organelles complex 3 subunit 2): STARS Score 8.42
- Lsm12 (LSM12 homolog): STARS Score 8.1
- Dcaf7 (DDB1 and CUL4 associated factor 7): STARS Score 7.98
- Slc12a9 (solute carrier family 12 (potassium/chloride transporters), member 9): STARS Score 7.87
- Papss1 (3'-phosphoadenosine 5'-phosphosulfate synthase 1): STARS Score 7.17
- Slc35b2 (solute carrier family 35, member B2): STARS Score 6.7
- Mfsd1 (major facilitator superfamily domain containing 1): STARS Score 6.68
- Rab32 (RAB32, member RAS oncogene family): STARS Score 6.34
- Wdr91 (WD repeat domain 91): STARS Score 6.23
- Eed (embryonic ectoderm development): STARS Score 6.21
- Bloc1s6 (biogenesis of lysosomal organelles complex-1, subunit 6, pallidin): STARS Score 6.1
- Stt3b (STT3, subunit of the oligosaccharyltransferase complex, homolog B (S. cerevisiae)): STARS Score 6.03
- Bag6 (BCL2-associated athanogene 6): STARS Score 5.87
- Slc17a5 (solute carrier family 17 (anion/sugar transporter), member 5): STARS Score 5.73
- Tfe3 (transcription factor E3): STARS Score 5.62
- Atp2b1 (ATPase, Ca++ transporting, plasma membrane 1): STARS Score 5.58
- Slc36a1 (solute carrier family 36 (proton/amino acid symporter), member 1): STARS Score 5.31
- Gsap (gamma-secretase activating protein): STARS Score 5.22
- Wdr81 (WD repeat domain 81): STARS Score 5.04
- Vac14 (Vac14 homolog (S. cerevisiae)): STARS Score 5.02
- Htr5b (5-hydroxytryptamine (serotonin) receptor 5B): STARS Score 4.93
- Bloc1s4 (biogenesis of lysosomal organelles complex-1, subunit 4, cappuccino): STARS Score 4.8
- Tfap4 (transcription factor AP4): STARS Score 4.78
- Rnf128 (ring finger protein 128): STARS Score 4.64
- Kctd5 (potassium channel tetramerisation domain containing 5): STARS Score 4.59
- Gnai3 (G protein subunit alpha i3): STARS Score 4.53
- Ctsz (cathepsin Z): STARS Score 4.48
- Suz12 (SUZ12 polycomb repressive complex 2 subunit): STARS Score 4.47
- Dtnbp1 (dystrobrevin binding protein 1): STARS Score 4.42
- Rnf126 (ring finger protein 126): STARS Score 4.1
- Glmp (glycosylated lysosomal membrane protein): STARS Score 4.06
- B3gat3 (beta-1,3-glucuronyltransferase 3): STARS Score 4.02
- Ppig (peptidyl-prolyl isomerase G (cyclophilin G)): STARS Score 4
- Ric8a (RIC8 guanine nucleotide exchange factor A): STARS Score 4
- Hps1 (HPS1, biogenesis of lysosomal organelles complex 3 subunit 1): STARS Score 4
- Bend3 (BEN domain containing 3): STARS Score 3.91
- Cnot10 (CCR4-NOT transcription complex, subunit 10): STARS Score 3.9
- Pikfyve (phosphoinositide kinase, FYVE type zinc finger containing): STARS Score 3.82
- Med7 (mediator complex subunit 7): STARS Score 3.78
- Traf3 (TNF receptor-associated factor 3): STARS Score 3.77
- Cyp3a16 (cytochrome P450, family 3, subfamily a, polypeptide 16): STARS Score 3.75
- Ccl27b (C-C motif chemokine ligand 27b): STARS Score 3.71
- Ccl27al (C-C motif chemokine ligand 27A like): STARS Score 3.71
- Golph3 (golgi phosphoprotein 3): STARS Score 3.68
